Organism: Homo sapiens
Source: Enrichr library Kinase Perturbations from GEO
Set type: genes differentially expressed after knockdown, knockout, mutation or overexpression of the named gene
Resource: http://www.ncbi.nlm.nih.gov/geo/

Up-regulated or higher (300):
NLRP2 IL27RA RCBTB2 MKNK2 MRPS21 FAM111A HMGB2 EBF1 STAU2 MECP2 CENPM DCLRE1C INIP GLO1 LY86 VPS37C GTSE1 ABHD18 NCAPG RAB18 SH3TC1 ZNF780A DYNLL2 SASH3 THEMIS2
ARAP1 ZBTB44 KHNYN GET1 OIP5 SIMC1 PBX2 CDC42EP2 DOCK8 DDX59 ACSL3 RSAD1 STXBP6 ARHGAP19 AKIP1 NMI AKNA COL9A3 HDHD2 FUCA1 PANK3 ZYG11B CMTM6 DZIP3 IL10RA
DYNC1LI1 PAAF1 ZMYM3 CWC27 ERP29 CCP110 SIGLEC7 COX6B1 ELOVL7 SIRT7 LGALS1 SAPCD2 IFFO1 NSL1 PIAS3 DCTN2 MAGED2 KLHL27 POLR2J DMTN NADK MGST3 CYC1 MRNIP ZC3H8
ZNF589 BTBD10 PRKRA HMMR G2E3 KLF13 ERI2 GSDMD GORASP2 PI4K2B TNIP2 RNF216 CDK1 STEAP1 NDRG3 ALG6 TBC1D9B NUP37 PIDD1 USP47 INTS2 TIMELESS LETMD1 CENPA FAM161A
MPP1 ARFIP1 VDAC3 CEP72 PTPN14 RNF19B NHSL1 NCF4 RFC4 PLEKHA1 UQCRC2 RPA3 RAN ZNHIT3 TJP2 PGM1 CENATAC TEX30 PYGO2 RAB40B MAST4 LIMK2 ALOX5AP MED21 DMAC2
NCAPG2 MAT2B MARCHF8 PREB DGCR8 GBA2 SNAPC3 RALGPS1 CD82 PIP4K2A GMPR2 KCMF1 MTA3 TTC14 PURA TTC5 CCNG1 CEP78 CLK4 BCAP29 NUSAP1 KIF20A GSKIP NR0B2 C17orf58
MRPS10 ABITRAM LNPK AKAP9 ERCC2 RCN2 TMT1A FNTA CDC27 RGS11 PRKAR2A DCP1A RUNX3 PRC1 TMEM263 DECR1 DPY30 OSBPL11 NAPRT AURKA GORASP1 PXMP4 VTA1 ORMDL1 GPAM
SNHG32 RMI1 ZMIZ2 BMF FAM13B FOCAD RPS6KA1 ATPSCKMT SMARCAL1 CDADC1 ISG20 GTSF1 CABLES1 SGO2 FECH HCK NDUFS4 PPCS ECT2 SEPTIN6 CBX4 ATP5PD BCLAF3 WDR47 ARL3
BBS4 DPYSL2 NDUFA8 CLDND1 WBP4 NUDC TRADD KIF14 SELENOW ATG12 TMEM209 MTMR4 AGPAT3 DYNLL1 NLRP1 SF3A1 UBR7 NUDT16 HPS3 CD38 ARID4A MAPK9 GRN MOB1A DYM
ABCB7 NUCKS1 PITPNC1 NIBAN3 MBD4 SACK1D CGRRF1 RBBP6 BAZ2A TCF3 HSPA4L CIRBP TNFSF10 RFC5 HARS2 FANCL RPF1 CLCN3 ZWINT H2AC6 LPCAT4 HMG20A SLC44A1 PIAS1 PSMC3IP
TRAPPC11 DCTN4 RMC1 MTX2 PIF1 CEP41 HJURP EIF4E2 NDUFB5 MIR210HG ARVCF RACGAP1 CDC20 GSTK1 LASP1 CDKN3 LPXN PHF20 RNF20 LIN52 C7 USP53 MND1 FA2H SERGEF
ST6GALNAC4 EHHADH ZDHHC17 ZNF592 RBBP8 SNAPC5 COQ9 TPGS2 TBCK NFYA CENPU RBM6 IFT22 MTFMT ADD3 LAMTOR2 MXD3 NQO2 CSNK2A2 RAC1 DMD KLHL36 SCARB2 DRC8 ANLN

Down-regulated or lower (300):
ABCC4, ACSL1, AFTPH, AGPAT5, AICDA, AK2, AKAP1, ALCAM, ALG8, AMMECR1, ANKRD16, AP4B1, ARHGEF12, ARPC5L, ARRDC2, ATP6V0B, ATP6V1D, ATP6V1E1, BAZ1A, BIK, BLNK, BTG3, C8orf33, CAMSAP2, CCDC137,
CCDC28A, CCNB1IP1, CCR7, CD22, CD48, CD53, CD72, CD83, CDC123, CDK12, CDK7, CDV3, CELF2, CENPV, CERT1, CLPTM1L, CNPY3, CPEB4, CRY1, CSRNP3, CTSC, CTXN3, CUL1, CYB561A3, DARS1,
DDX19A, DDX28, DHRS3, DHRS9, DNAJC1, DOK3, DRAM2, DSC3, DTNBP1, DUSP10, DUSP11, DUSP2, EDEM1, EGR1, EGR2, EIF2AK2, EIF5B, ENAH, EVI2A, EVI2B, EXOC6, FCMR, FCRLA, FCRLB, FEM1C,
FILIP1L, FNDC3A, FNDC3B, FOXP1, FTL, GAB1, GCLC, GCNT2, GEMIN5, GINS3, GLA, GLUD1, GNPDA1, GNPTAB, GPATCH11, GPATCH2L, GPR137B, GRB2, GYPC, HERPUD1, HHEX, HLA-DPA1, HLA-DQB1, HLA-DRA, HLA-DRB1,
HOTAIRM1, HPRT1, HS6ST2, HSPA14, HTRA2, ICAM1, ID3, IFI16, IFI30, IFNGR1, IFRD2, IGF2R, IKZF1, IL17A, INPP5F, INTS10, IQCB1, IRAG2, IRF2BP2, IRF7, ISG15, ITPRIP, JAZF1, JUN, JUNB,
KBTBD8, KCNN4, KIF9, KLF6, KLHL42, LAIR1, LAMP1, LEF1, LINC00158, LINC02909, LINS1, LITAF, LOC101929410, LONRF1, LRRC8A, LRRK1, LTA, LYSMD2, MAGEB1, MALT1, MAPKAPK2, MAX, MEP1B, MFN1, MFSD1,
MIR155HG, MIR17, MOCS3, MRPL39, MTDH, MX1, MYC, NAMPT, NEK8, NF1, NFKBID, NFKBIE, NIFK, NIPA2, NKRF, NOL10, NPTN, NR3C1, NUDT4, NUP35, OAS1, OFD1, OGFOD1, OSBPL10, PAM,
PAOX, PDE7A, PDIA6, PDLIM5, PFKFB3, PHACTR1, PHLDA1, PIGM, PIK3AP1, PIK3C3, PIM3, PKIG, PNO1, POLR1C, PPFIBP2, PPP1R16B, PPTC7, PRDM15, PRKAB2, PRRG2, PTBP3, PTGER4, PUS7, PYCR1, RAB11FIP1,
RAB35, RABEPK, RASGRP3, RBM47, RETREG2, RFC1, RGS1, RGS2, RHEX, RHOQ, RIOK1, RNF149, RNF44, RPS15A, RRAGD, RSRC2, RTN4, SAMD9L, SAMSN1, SART1, SC5D, SDE2, SEC62, SETBP1, SFXN4,
SGTB, SH3BP5, SIGLEC6, SIK3, SLC27A5, SLC2A13, SLC30A7, SLC35B2, SLC38A1, SLC38A2, SLC39A10, SLC39A8, SMARCA1, SNHG15, SNX29, SPAG9, SPHK1, SPRYD4, SRGN, SRRD, SRSF2, ST6GAL1, STAMBPL1, STAT1, STAT3,
STAU1, SYNCRIP, SYNGR2, SYVN1, TBC1D7, TESK1, TFB2M, TIAL1, TIFA, TIGD1, TIPIN, TLE1, TLR10, TMC8, TMEM138, TMEM243, TMEM33, TMPRSS3, TNF, TNFAIP3, TNFAIP8, TNFRSF17, TNFRSF21, TRIAP1, TRIM13,
TRIM38, TRIM44, TRMO, TRMT10C, TTLL11, TYW2, UBE2Q2, UBXN8, UGT8, UMPS, URI1, USP9X, UTP20, VEGFA, VMP1, WDFY1, WSB1, YDJC, YJU2, ZBTB21, ZC3HAV1, ZFP1, ZFP36, ZNF37BP, ZNF689

Gene list: SYK_druginhibition_287_GSE43510
Study: GSE43510
